Gene set: CRCGN008_HEPG2_24H:C16
Species: Homo sapiens
Database: Harmonizome dataset Carcinogenome Chemical Perturbation Carcinogenicity Signatures
Description: bromodichloromethane 5.03 um perturbation at 24 h in HEPG2 (Carcinogenome)
Set type: small molecule perturbation
Association: gene-small molecule perturbation associations by differential expression of gene following small molecule perturbation
Measurement: gene expression by L1000 assay

Increased expression (33):
- PPARG (peroxisome proliferator activated receptor gamma)
- TATDN2 (TatD DNase domain containing 2)
- MYLK (myosin light chain kinase)
- GNAI1 (G protein subunit alpha i1)
- KLHL9 (kelch like family member 9)
- ABCC5 (ATP binding cassette subfamily C member 5)
- P4HTM (prolyl 4-hydroxylase, transmembrane)
- BACE2 (beta-secretase 2)
- HOXA10 (homeobox A10)
- CXCR4 (C-X-C motif chemokine receptor 4)
- PLSCR1 (phospholipid scramblase 1)
- CHN1 (chimerin 1)
- PEX11A (peroxisomal biogenesis factor 11 alpha)
- EZH2 (enhancer of zeste 2 polycomb repressive complex 2 subunit)
- KCNK1 (potassium two pore domain channel subfamily K member 1)
- GPATCH8 (G-patch domain containing 8)
- TIAM1 (TIAM Rac1 associated GEF 1)
- CYCS (cytochrome c, somatic)
- SLC37A4 (solute carrier family 37 member 4)
- VGLL4 (vestigial like family member 4)
- YTHDF1 (YTH N6-methyladenosine RNA binding protein F1)
- TBP (TATA-box binding protein)
- JADE2 (jade family PHD finger 2)
- CEP57 (centrosomal protein 57)
- ADAT1 (adenosine deaminase tRNA specific 1)
- UFM1 (ubiquitin fold modifier 1)
- BPHL (biphenyl hydrolase like)
- MMD (monocyte to macrophage differentiation associated)
- TBC1D9B (TBC1 domain family member 9B)
- MKRN2 (makorin ring finger protein 2)
- VPS4A (vacuolar protein sorting 4 homolog A)
- KIF20A (kinesin family member 20A)
- PDF (peptide deformylase, mitochondrial)

Decreased expression (24):
- TLCD3A (TLC domain containing 3A)
- DNAJA3 (DnaJ heat shock protein family (Hsp40) member A3)
- SLC35F2 (solute carrier family 35 member F2)
- CCNB2 (cyclin B2)
- CDC20 (cell division cycle 20)
- PKIG (cAMP-dependent protein kinase inhibitor gamma)
- RBM15B (RNA binding motif protein 15B)
- DCK (deoxycytidine kinase)
- CTNND1 (catenin delta 1)
- CCNB1 (cyclin B1)
- CASP7 (caspase 7)
- OXA1L (OXA1L mitochondrial inner membrane insertase)
- AZGP1 (alpha-2-glycoprotein 1, zinc-binding)
- RNF167 (ring finger protein 167)
- CLIC2 (CLIC family member 2)
- FHL2 (four and a half LIM domains 2)
- GUCA2B (guanylate cyclase activator 2B)
- FOS (Fos proto-oncogene, AP-1 transcription factor subunit)
- FNBP4 (formin binding protein 4)
- ATF5 (activating transcription factor 5)
- ADA (adenosine deaminase)
- RNF146 (ring finger protein 146)
- RAB40C (RAB40C, member RAS oncogene family)
- RBM6 (RNA binding motif protein 6)
